BRD-K92433763
Homo sapiens, Harmonizome dataset LINCS L1000 CMAP Chemical Perturbation Consensus Signatures

Set type: small molecule perturbation
Association: gene-small molecule associations by differential expression of gene following small molecule perturbation
Measurement: gene expression by L1000 assay

Increased expression (242):
CIRBP MRPL12 ARL6IP4 LZTFL1 HFE TWF2 ARF5 TMEM106C OGFOD3 PXMP2 HEMK1 UGCG NELFB PPP4C ST3GAL4 CBX8 MPG H1-10 ARPC1B RALY CXCL3 PRKAG1 FPGS YIPF2 NDUFB7
TRAPPC3 ERCC1 CAMK1 CXCL2 S100A13 BCL7C ANXA7 GFER CARHSP1 CENPX TMEM106B ZNF226 BIRC5 EN2 COX11 SLC25A30 RAB31 PARL REX1BD POLR2H BICDL1 TPD52L2 RAB8A LSM4 MRPS15
WSB1 SCAND1 CST8 ZNF785 LPAR1 GNG10 SNX17 P3H4 G0S2 NDUFA9 TMCO1 MRPL52 RUSF1 BABAM1 TMT1A BCKDHA TRMU RHBG CCL21 FZR1 ZNHIT1 GRM4 KLHL27 AGBL5 SURF1
SLC25A11 NME1 CLU TUBA1A FBXL15 RHOC ABHD17A CA11 KRT33A MFSD11 CGREF1 TEAD1 SIVA1 FAABTP YBX2 CLDN5 ST7L NDUFB11 WDR13 RNASE1 CGA GATC SOCS3 MXRA7 AHR
PPP2R1A NEURL1 CERS6 IFNAR1 SLC25A12 ARHGAP21 PSMD13 ICOS PPIE ACOT8 LAGE3 NDUFC1 LYRM4 SEC24C PMVK GLB1 SAP30BP STAMBP CLEC3B RAB40B PRPS2 FAM3A CCDC85B MACROD1 VSIG10
GPS1 LAMC3 ECI1 SPIDR EMC6 S1PR4 OXLD1 NAP1L4 ABHD10 ATRAID USE1 EYA4 RPA3 NME6 DNAJC4 ATOX1 IRAK4 ZNF821 EXOSC9 PPFIBP1 ASPSCR1 NXT1 SMARCD2 CXCL8 RARRES1
ZFP30 FZD1 ATPAF2 TIPRL LTBP4 CYP26B1 ZNF362 LINC00652 PSMD9 NTAQ1 TWIST1 MZT2A PPP1R37 FPGT IFT52 ABCB8 SNRPN SDF4 CFH UBXN6 NPY6RP COX7A1 CXCL5 MXD3 SPI1
ETFB SUB1 TMBIM4 MAX TOR3A EMC9 C1orf54 AAGAB TSR2 CCDC68 DTYMK SIRT2 MCUR1 RALGDS SDHAF1 TEX13B CREBL2 PTPRH RWDD2B COMMD8 GTPBP8 HSPBP1 NNMT AKIP1 ING4
CEP70 DIABLO PPP2R3C ACADS KLHDC4 ABHD14A ZNF576 TM4SF20 GABRA1 TSPAN5 TSNAX MAGOHB GNG11 HPSE2 AUP1 DGCR6L MVP OSGEPL1 PRMT1 LSM7 BMERB1 NDUFS6 SNX6 FARS2 F2RL2
GPAA1 ARPC4 CSRP2 PAPSS2 EIF2B5 ATP6V0E2 PCDHGA10 PYROXD1 NDRG2 CLEC10A STON1 PRPF19 OPA3 BOLA1 SASH3 ICOSLG NFKBIA

Decreased expression (251):
IQGAP1, USP25, UPF2, AARS1, RRP1B, TRIP12, AQR, PROSER1, ZNF106, USP6NL, RPS23, CNOT1, RAPGEF2, ZC3H13, ZFAND5, TADA2A, ARID3A, ST3GAL6, GLS2, ATP2A2, RARS1, SRPK1, CAMSAP1, SNX27, ADAR,
PAIP2B, FNBP1, HSD17B4, KANK1, SEC63, TRAPPC10, RPL21, ZBED4, KCNB1, ATP5F1B, AFF1, ACLY, MTM1, SEC31A, SLC7A1, PALMD, AP3B1, PCBP1, PARP4, CDH1, EPRS1, RRAGA, SH3BP4, MIEF1, CYP26A1,
POLR3E, RIPOR2, ARFGEF1, GYG2, DOCK2, RASGRP3, REC8, RREB1, ZC3HAV1, ZFC3H1, TULP4, EIF6, IK, RSU1, FHOD3, MTREX, SCRN1, SSH1, HSP90AB1, MGAM, EFNA1, ZSCAN32, MCCC2, NPIPA1, KCNAB2,
WNK1, AGO2, PITRM1, R3HDM1, TJP1, RXRA, EIF4B, CDK2, RNF111, PDXDC1, MS4A2, NUCLEOLIN, APC, PKD1P1, CAPRIN1, TCERG1, FOCAD, ZNF215, UBAP2, ANKRD17, USP34, XRCC5, XPOT, SLC35D1, TCF7L2,
SRP14, KLKB1, ARHGAP32, LTA4H, SLC22A1, MAP2K4, ZNF638, ADNP, C22orf46P, ANKS1B, SORBS1, CDC42BPA, PCNX1, ECPAS, RTF1, OR7A10, FOLH1B, RPL7A, KCNN2, OPRK1, PPP2R2A, ROCK1, RAP2B, MCM10, PABPC3,
PIK3CD, MTOR, ZBTB39, RNF44, ASXL2, AVEN, CRTC3, AGTPBP1, IARS1, LARP1, CTRL, ALDH8A1, DNAJA1, FBXL7, CPA3, ACSL6, MERTK, UBE2Q1, PLAA, CSDE1, BTAF1, CDH12, ZNF609, BCLAF1, UNC119B,
CPAP, TCP1, MYH10, XPC, TRIM22, RCL1, TFDP1, JAK1, CTPS1, TPR, SRPRA, SPG21, HSD17B6, PABPC1, KRT76, CEP55, PUM3, YBX1, PPP1R1A, PRPF3, TRIM27, TAP1, UNC93A, CHD7, RPAP1,
BRCA2, CCT2, HAUS6, CUL4A, IMMT, SERPINA4, DDX46, HIC2, DUSP7, RPS10, STK38L, RPN2, MYCBP2, HLA-DQA1, KTN1, SON, STAT1, SYNE3, MTARC1, CRHBP, TJP2, GLRA3, USP3, DTX4, NFX1,
SNHG3, RPL41, EPHA2, RPA4, TRIM24, USP9X, GPATCH8, EHBP1, DDX42, FAM120A, ZBTB40, FBXW11, KCND3, COBLL1, GSPT1, MAPK1, MDN1, ATXN7, PEX1, AUTS2, ZNF204P, TYRO3, ZNF141, FAF2, ALDH18A1,
TOP1, HUWE1, CRKL, PRRC2C, TUG1, SAP30L-AS1, FAM193A, SLC35E2B, UBR5, DHX57, DDX17, IL9, TCEA1, SMARCA2, SMARCC1, ATF7IP2, MYOF, ANKS1A, RPL27A, GNAS, CSNK2A1, HMGB1, HECA, MAB21L4, PITPNA,
SRRM1
